# Htert-Hma Myometrial Forskolin Interleukin-1Β GSE134896 2

Organism: Homo sapiens
Source: Enrichr library RNAseq Automatic GEO Signatures Human
Set type: genes differentially expressed between conditions of a GEO RNA-seq study

Up-regulated or higher (250):
IRF1, PARD3, LYN, IRAK3, FUT8, CCL20, GRK5, C1QTNF1, C3, IL6, RIPK2, PID1, AMIGO2, MAFG, FAXDC2, SPOCD1, DCBLD2, SHISA2, WDFY1, AHR, PIGV, AMPD3, MPZL1, SLC46A3, SLC11A2,
JAK1, NRG1, NAV3, RPL12P14, CA8, MORC3, CXCL3, GBP2, ACO1, FHOD3, ACTR3, IL1B, NECTIN3, ZC3H12A, SORBS2, HSD17B6, AKAP12, SLITRK4, KRTAP7-1, VEGFC, CNN1, CSF3, FEZ1, SLC2A6, ACTG2,
EML1, EPGN, IL36G, ACOD1, SERPINA9, NIBAN1, GFPT2, CSF2, CCL2, CD274, PCDH1, OSMR, TRAF1, SLFN5, FKBP14, ZEB2, LDAF1, TNFAIP3, PELI1, SCG5, ATP13A3, INTS13, MMP10, SRF, CTSS,
ANKRD36, DNAJB9, CYP3A5, CXCL5, IL36RN, KRT7, SERPINB2, MAN1A1, SPANXN3, BBOF1, JPH2, TRAF3IP2, BID, NABP1, LCP1, BMAL2, SEPTIN11, WWC1, IL32, SDC4, XBP1, LYPD6, ARFGAP3, IGFBP5, KYNU,
HHEX, CD55, AC009022.1, IL1A, CSRNP1, MGAM, PLN, SLC39A14, HDAC9, GLCE, MAFF, ANKRD36C, DSE, NFKB2, PANX1, CFH, TMEM132A, ARSB, TGFA, IL6ST, SELENOT, MMP3, ARHGAP24, HDGF, RCSD1,
AKR1B1, LMOD1, GBP1, TRPC4, POU2F2, CCL3, CYB5R2, MMP1, BPGM, CALB2, TGFBI, CES1, BCL2A1, EDN1, PAPPA, FGF2, LAMB3, C6orf58, TNC, TNIP3, STX12, CXCL6, KCNN3, PTPRK, VNN1,
ENC1, MGAT4C, TRIM36, NFKB1, HAS2, PNPLA8, DIO2, BIRC3, SERPINE1, CXCL8, TTC21B, TCIM, KRTAP19-5, STAT5B, SAT1, SERP1, MANBAL, CPO, PZP2P, ADGRF5, DACT1, BTN2A2, FOSL2, EHF, PDE1A,
BTG3, LRIG1, TNFAIP2, IL11, KALRN, SOD2, MRGPRX3, IER3, NFE2L1, INHBA, P4HA2, NFKBIA, NFKBIZ, STC1, TGFB2, ACSL5, GPR158, TPST1, FOXP1, QTMAN, NKX3-1, ATP2B1, GK, SERPIND1, SOCS3,
SPANXN4, MAN2A1, HBEGF, TSPAN2, PTGS2, CHST2, ST3GAL1, ITGAV, ICAM1, ITPR2, TOM1, NAMPTP1, EGF, SVIL, ASB2, SLC7A2, IRAK2, CFLAR, STEAP1, LRRC17, PDLIM4, PSME2, GPR183, PGM3, SLC12A7,
BEST1, SLC25A37, RELB, CXCL1, COXFA4L3, IL7R, SQSTM1, ALDH1A3, DENND5A, CXCL2, SH2D2A, MYOCD, BMP2, LIF, ZC3H12C, OSGIN2, MMP12, GJA1, GPX3, LBH, TNIP1, RPSAP52, NAMPT, NEDD4, FICD

Down-regulated or lower (250):
TRAK1, G0S2, PLAU, CKAP2, H1-2, LBR, SYT16, RTKN2, SLC30A4, SKA1, KNL1, CMKLR2, CLEC2B, NSD2, TBC1D2, CAVIN2, CENPF, CKAP2L, CBR1, ITGBL1, DUSP4, STIL, PYGL, NDC1, EVI2A,
ADGRB3, NUSAP1, CEP55, ANGPTL4, RAB3B, NIPAL3, H3C8, KIF11, AJAP1, PGM5, TTK, CYTH3, UBASH3B, NFIB, ITGA6, TERT, ITGA2, NEIL3, BIRC5, H3C10, CNIH3, CDK15, SACK1D, CDCA2, LMO7,
NEK2, KIF2C, PLCB4, EZR, TPX2, CMBL, EHD2, H1-4, UHRF1, ARHGAP29, SCD, CCNA2, NEK6, CCNB3, SCN2A, PNMA2, CCNF, PCLO, MEST, SCARA3, ARHGAP11A, MATN2, TRAM2, MYBL1, PCDH18,
PRRX1, SCN9A, KRT14, CDCA5, SLC8A1, PTPRB, AHNAK2, ASPM, INCENP, PSRC1, DKK1, TACC3, TNFSF4, MPP4, SPTLC3, ARHGAP18, SYNE3, ARL4C, MKI67, DEPDC1B, H4C3, ACAT2, PLEKHA7, BCL2L1, HMGB2,
KIF18B, VANGL1, ERCC6L, CCN2, LAMA2, DLC1, SLITRK6, ADGRG6, EIF2AK4, PDE1C, TNS2, PCDH10, KIF4A, CENPI, HSD3B7, ITGA3, KIF23, KCNN4, LPAR1, RAB27B, SPAG5, CCBE1, DNMBP, FBN1, CENPE,
NUF2, ANLN, ADAMTS1, RACGAP1, CDH10, CKAP5, CCNB1, GALNT5, SEPTIN8, BICC1, SDC1, TMPO, LMNB1, AURKB, H1-5, TBC1D4, TOP2A, H2BC8, GTSE1, BUB1, SH2D4A, PIMREG, PODXL, CDC20, QPRT,
VIPR1, CHRDL1, TRIM59, H3C2, NREP, NRP1, ANGPT1, GDA, DHCR24, CEP250, TRIM6, PDGFC, DPYSL2, MDM2, NEMP1, FOXM1, ATOH8, ITGB5, GALNT10, CDCA8, HJURP, CITED2, SPC25, IDH1, CCDC85C,
MAMDC2, CYBRD1, TRHDE, EEIG2, STMN1, GPSM2, SNCAIP, PRR16, PERP, NCAPD2, CLMP, KIF20A, RGS4, BLK, SGO2, DSEL, CHST3, SLC20A1, CTDSPL, AURKA, TENM2, COL6A3, ADD3, NDC80, PHF19,
MBOAT2, AK5, KRT18, TCF19, OXTR, CDC25B, TLN2, CPA4, NEURL1B, PEAR1, PBX1, CDKN2C, NQO1, GPRC5A, NCAPH, CTSC, BUB1B, KIFC1, MYOF, PLK1, PKP2, ADAMTSL1, H3C3, ARL6IP1, PBK,
MYO7B, CDCA3, LRRC38, MACIR, LIG1, NR2F2, KIF18A, MELK, KIF22, UTRN, PRSS23, F2RL2, LOX, KITLG, CCDC80, PTPN22, MET, MYLK, JADE1, FZD8, FADS2, GASK1B, CELF2, SEMA3A, TGM2

Study: GSE134896
